Gene set: RH00511
Species: Homo sapiens
Database: Harmonizome dataset DeepCoverMOA Drug Mechanisms of Action
Link: https://pubchem.ncbi.nlm.nih.gov/compound/2727594
Set type: drug perturbation
Association: gene-small molecule associations by differential expression of gene following small molecule perturbation
Measurement: protein expression by mass spectrometry

High expression (100):
IRAK2, ABCA3, NR4A1, KCTD21, PARPBP, ZNF275, PIP, BCOR, EMC10, MTR, ZNF652, ZNF385B, TPPP, CYP4V2, ARHGEF4, IFITM3, PLXNB1, VWA1, KIF26A, ZBTB44, PON3, CD82, CNTLN, C18orf32, ATP6V1F,
BPTF, ENPP5, ADIPOR1, TMC6, LYST, RIOX1, LTAP1, BBS10, SATB2, EXT1, RNF126, STOML1, CCAR2, ABHD18, PRKAA2, TIGD2, ORC3, SELENOK, OPA3, GPR161, INAVA, HERC6, LIME1, TPRG1L, PIGW,
GMCL1, ADAP2, ONECUT3, IER3IP1, PLEKHO2, BCL2L12, PJA1, CFAP410, GLI4, SHPRH, LIX1L, SH2D5, MROH6, ZC3H10, ZNF268, ZFP90, SPRED2, INTU, JARID2, ENOX2, DDX46, STARD4, MAST3, SNTA1, JDP2,
MITD1, PLEKHJ1, TJP1, RETSAT, ZNF564, FAM234B, SLC16A6, CDK18, C2orf72, PRR36, ZNF551, TMEM184B, KDELR3, SLC25A37, DNAH8, NFE2L1, TLE2, E2F2, ZNF526, ZNF394, RAB37, ATP5F1D, B3GNT3, ABHD17C, ANO8

Low expression (100):
- SBSN (suprabasin)
- PREX1 (phosphatidylinositol-3,4,5-trisphosphate dependent Rac exchange factor 1)
- KMT2B (lysine methyltransferase 2B)
- DNAH12 (dynein axonemal heavy chain 12)
- ALPK3 (alpha kinase 3)
- DHRS3 (dehydrogenase/reductase 3)
- DOCK3 (dedicator of cytokinesis 3)
- MT1X (metallothionein 1X)
- ABCD4 (ATP binding cassette subfamily D member 4)
- ARHGEF19 (Rho guanine nucleotide exchange factor 19)
- PUM1 (pumilio RNA binding family member 1)
- ABHD13 (abhydrolase domain containing 13)
- IMMT (inner membrane mitochondrial protein)
- B2M (beta-2-microglobulin)
- ZNF445 (zinc finger protein 445)
- LTBP3 (latent transforming growth factor beta binding protein 3)
- SERF2 (small EDRK-rich factor 2)
- THAP3 (THAP domain containing 3)
- TP73 (tumor protein p73)
- RNF145 (ring finger protein 145)
- CDC26 (cell division cycle 26)
- IGFBP6 (insulin like growth factor binding protein 6)
- ZNF449 (zinc finger protein 449)
- SAT2 (spermidine/spermine N1-acetyltransferase family member 2)
- TMBIM6 (transmembrane BAX inhibitor motif containing 6)
- ELF3 (E74 like ETS transcription factor 3)
- POLR1H (RNA polymerase I subunit H)
- EIF5A2 (eukaryotic translation initiation factor 5A2)
- TINAGL1 (tubulointerstitial nephritis antigen like 1)
- HSBP1 (heat shock factor binding protein 1)
- MKS1 (MKS transition zone complex subunit 1)
- NEK2 (NIMA related kinase 2)
- SHANK2 (SH3 and multiple ankyrin repeat domains 2)
- LANCL3 (LanC like family member 3)
- CTNNAL1 (catenin alpha like 1)
- NEIL3 (nei like DNA glycosylase 3)
- NAA38 (N-alpha-acetyltransferase 38, NatC auxiliary subunit)
- FBXO34 (F-box protein 34)
- ZNF341 (zinc finger protein 341)
- KLK6 (kallikrein related peptidase 6)
- SLC45A4 (solute carrier family 45 member 4)
- VSIR (V-set immunoregulatory receptor)
- WDR90 (WD repeat domain 90)
- DESI1 (desumoylating isopeptidase 1)
- PRR3 (proline rich 3)
- SCNN1A (sodium channel epithelial 1 subunit alpha)
- HPS1 (HPS1 biogenesis of lysosomal organelles complex 3 subunit 1)
- MT2A (metallothionein 2A)
- CD58 (CD58 molecule)
- LINGO1 (leucine rich repeat and Ig domain containing 1)
- ZNF205 (zinc finger protein 205)
- HAS3 (hyaluronan synthase 3)
- IFI30 (IFI30 lysosomal thiol reductase)
- DOLK (dolichol kinase)
- EYS (EGF-like photoreceptor maintenance factor)
- ZNF286B (zinc finger protein 286B (pseudogene))
- TNNC2 (troponin C2, fast skeletal type)
- CILP2 (cartilage intermediate layer protein 2)
- MINDY4 (MINDY lysine 48 deubiquitinase 4)
- ZNF250 (zinc finger protein 250)
- TRAFD1 (TRAF-type zinc finger domain containing 1)
- NRBF2 (nuclear receptor binding factor 2)
- CPA4 (carboxypeptidase A4)
- SIRT3 (sirtuin 3)
- TSLIG1 (tRNA splicing ligase complex subunit 1)
- TXNDC16 (thioredoxin domain containing 16)
- ZNF584 (zinc finger protein 584)
- TNFRSF1A (TNF receptor superfamily member 1A)
- CAPN6 (calpain 6)
- TEDC2 (tubulin epsilon and delta complex 2)
- H1-2 (H1.2 linker histone, cluster member)
- GRAMD2B (GRAM domain containing 2B)
- IGF1R (insulin like growth factor 1 receptor)
- DENND3 (DENN domain containing 3)
- MT1E (metallothionein 1E)
- RDH10 (retinol dehydrogenase 10)
- RUFY3 (RUN and FYVE domain containing 3)
- WSB1 (WD repeat and SOCS box containing 1)
- CEP68 (centrosomal protein 68)
- C2orf42 (chromosome 2 open reading frame 42)
- ADAMTS7 (ADAM metallopeptidase with thrombospondin type 1 motif 7)
- RHBDD1 (rhomboid domain containing 1)
- BCAM (basal cell adhesion molecule (Lutheran blood group))
- FKBP1A (FKBP prolyl isomerase 1A)
- KCTD17 (potassium channel tetramerization domain containing 17)
- TLE1 (TLE family member 1, transcriptional corepressor)
- RASSF3 (Ras association domain family member 3)
- TXNL4B (thioredoxin like 4B)
- ZNF580 (zinc finger protein 580)
- ZBTB6 (zinc finger and BTB domain containing 6)
- ZSWIM9 (zinc finger SWIM-type containing 9)
- IGFN1 (immunoglobulin like and fibronectin type III domain containing 1)
- TMEM67 (transmembrane protein 67)
- JPT1 (Jupiter microtubule associated homolog 1)
- CYP24A1 (cytochrome P450 family 24 subfamily A member 1)
- ROR1 (ROR family WNT receptor 1)
- MGMT (O-6-methylguanine-DNA methyltransferase)
- PHPT1 (phosphohistidine phosphatase 1)
- SIPA1L2 (signal induced proliferation associated 1 like 2)
- ARL16 (ARF like GTPase 16)
